Organism: Homo sapiens
Source: Enrichr library RNAseq Automatic GEO Signatures Human
Set type: genes differentially expressed between conditions of a GEO RNA-seq study

Up-regulated or higher (250):
SIRPB1, VPS53, BCL6, RP11-473O4.1, GATAD2B, ANKRD17, CEP68, RP11-380G5.3, EIF4EP1, ZFP36, B4GALNT2, MTCYBP23, NCSTN, CREBBP, UBR4, DCP1A, AKIRIN2, NR2C2, RP11-170L3.4, SEC16A, PPP4R1L, CHP1, PCNX3, ALDH1A2, PDCD6IP,
NDEL1, PAK2, TADA3, MSN, PRCC, RAB7A, TLNRD1, LARP4B, PPP2R5E, RFFL, DIP2A, RPL23AP30, ARHGDIA, PXK, INO80D, KIF21B, BRD3, SIK3, MEGF9, ZNF687, RPL3P6, HIPK2, APPL2, PRRC2C, EPG5,
KMT2C, ZNF326, IRS2, KDM2A, SETD1B, BCORL1, STK35, NAP1L4P1, NF1, MYRIP, RAC2, CELF2, CNOT4, TNKS, TANC2, CLOCK, CLPTM1, CTD-2165H16.3, ATXN7, KRT18P31, TSC22D2, TIAL1, RBMS1P1, ARF3, MBD6,
PXN, CPSF7, IKZF5, RNF44, MRTFA, ELF4, TMEM115, RP11-288H12.3, ZNF445, CUX1, CYB561D1, PLEKHM1, MAPK1IP1L, RP11-272L13.4, DLGAP4, RP11-225N10.3, PFDN1, PROSER1, B4GALT1, DCTN1, HDAC2, ELMO1, CCNI, CCNG1P1, POU5F2,
CDK12, RPS2P44, PHLPP1, NBEAL2, UCP2, CIC, WIPF2, BCL9, ZNF415P1, NPIPB5, SON, BAZ2A, EFCAB12, ZNF619, KDM5B, BRAF, FBRS, RIMOC1, CNOT11, NPM1P29, STMP1, RNF24, INSL6, RPS12P24, LATS1,
SLC25A44, TEX261, MDM4, PPP1R10, DCAF5, DOCK5, IGF1R, RP11-548H18.2, GPATCH8, CARD8, DELE1, PPP3R1, PLPPR2, KDELR3, POGZ, CCNK, SLC35E2B, ATG9A, ATP11A, RP11-631M6.3, ATG13, RASGRP4, TP53I11, MTND5P32, SF3A1,
SRRM2, PER1, CASTOR3P, SZT2, INSYN2B, BRPF3, HNRNPD, ZNF442, PTP4A1, GPR22, RTN3, ATF7, SLED1, MICAL2, FUS, GYS1, DYSF, PABIR2, AC092881.1, EIF4G2, RNF103, BAG4, MOB3A, ARID1A, IL1R1,
CLASP1, ARHGAP1, RP11-504P24.3, MICU1, SLC36A1, GCNT7, USB1, SUSD6, RP11-925D8.3, SPRY3, ANGPTL1, ZBED5, KLF7, LCOR, MLANA, SERTAD2, RP11-114M5.1, ZNF142, MARK2, ZFC3H1, MTCO1P11, MED13L, FOSL2, CS, RBM26,
RP11-332O19.2, MIDN, USF3, PRR13, WBP2, SP110, ETV6, RUNX1, PDSS1P1, SYNJ1, RAB3D, DCAF7, RBMXL1, SRGAP2, ZCCHC14, SRRM1, SOS1, PRRC2A, TRAK1, ATP5PDP4, DIAPH1, MMP24, PI4KA, PDPK1, RCOR3,
GPI, UBN2, SMG1, SHOC1, VPS13D, TPRKBP2, MARK2P8, TMEM14EP, MED15, RAB5B, WASF2, SMG7, RP11-676B18.2, COASY, CBL, CPEB2, HIPK1, ZRANB2, BAIAP2L1, NCOA6, NXF1, REST, MED12, ZZEF1, RELA

Down-regulated or lower (250):
LAGE3, NIP7, PLEKHF1, M6PR, TCEAL8, PEX1, GTF2H1, HIBADH, GLB1, COPS3, POLR2G, CARD17P, HAUS1, ATG16L1, CNOT10, CFAP20, PARG, FAU, INTS10, REX1BD, RBMX2, ANKMY2, CZIB, RFC1, PSMG2,
TAF2, CDV3, CD46P1, ZNF236, DNAJC15, ZBTB14, UFC1, MON1A, METTL3, MRPL35, EXOSC10, NOSIP, PCGF6, ANKRD35, TIMMDC1, RPL37, FDX1, CCNQ, RPL23AP42, LRR1, OBI1, FSAF1, BRMS1, NDUFV1, NPC2,
CTSO, ING4, PARN, ATP5ME, EIF2A, COX6B1, SOCS2, PTPRO, RPL26, ARV1, ELP3, HMGN4, RPL36AL, CCT3, THAP12, LYAR, TRIM35, CEP120, ZKSCAN4, DAP3, IMP3, ESPN, RPS19, UNC119, RBIS,
UQCRB, RPL19, TP53RK, FLYWCH2, TTLL1, EIF2B2, CPSF3, NDUFB5, QRICH2, CROT, UQCRC2, PMF1, RPS11, RPS24, SLC25A21, EXOSC1, ZFAND2A, PPIH, C1orf174, PSD, MAPK9, BCAS2, LDAH, LEPROTL1, RPL41,
ADA, NDUFA10, VDAC1, AGGF1, NAPEPLD, LY86, RPL30, KDM1A, CTSE, RPL32, NDUFS3, HSD17B7, DNAJC17, UBE2D2, RPL24, RPL11, ZFAND6, ACAT1, TBCC, TMEM101, CCDC43, RP11-651P23.4, CAMK1, RP11-761B3.1, NSUN2,
MCUB, RPL7, C17orf75, EIF3G, RBBP8, UPRT, SDHAF1, GNL1, ODR4, MRPL34, KNSTRN, RPL6, RPS6, EIF3L, MFSD8, PFDN5, NDUFA12, NDUFS4, LRGUK, SLC33A1, CD48, TUBD1, EEF1A1, BIVM, TEX264,
NUP133, RACK1, CMC4, TNFRSF4, VRK2, GALT, RARS1, YARS2, ELP6, ATP10D, RXFP2, NACA, PPHLN1, TXNL4A, ZW10, ZDHHC7, CORO1B, KRT23, TOMM7, MRPS9, MPG, RPS25, IGBP1, IDE, PRR4,
RFXANK, ZNF32, STARD7, CEP85, FAM32A, EEF1D, TAF5, HAUS2, CBR1, THG1L, MAN1A2, NAALADL1, DNLZ, MRPS18A, ANAPC10, NSL1, OMA1, EIF3D, ERMARD, SUCLG2, RPL37A, EPHB4, COG4, CACTIN, RMDN2,
TSTD1, COMMD3-BMI1, MRPL23, DFFA, RP11-449H3.3, RIOX1, POLR2J4, NNT, CARD9, MAD1L1, AKAP17A, CLNS1A, ATP23, RPS28P7, YEATS4, RPL17-C18orf32, TMEM218, CDK5RAP3, DAPP1, NDUFS5, SMIM30, UBE2Q1, MRPS35, USP37, FAHD2B,
SH3GLB2, ASCL2, HDAC1, TMSB4X, TMSB10, RAMACL, HSD17B4, EIF3M, TTI2, RABL3, RECQL, EIF4B, SNAPC5, CAAP1, RPL23, ZCRB1, AL022067.1, RP11-432B6.3, MRPL30, UTP11, ARMC10, NUP42, UBR7, GLT8D1, RIN1

Set: Septic Shock According Therapy GSE110487 1
Study: GSE110487
